Screen: Increased/decreased drug resistance in hTERT-RPE1, Calicheamicin 0.5 nM
Species: Homo sapiens
Database: BioGRID ORCS
Description: KO of genes with a negative Z-score confers sensitivity to drug KO of genes with a positive Z-score confers resistance to drug
Cells: hTERT-RPE1 (Retinal Pigment Epithelium Cell Line)
Setup: Drug Exposure, 18 Days, Calicheamicin 0.5 nM
Phenotype: response to chemicals
Library: Toronto Knockout version 3 (TKOv3) (CRISPRn, knockout, Cas9)
Format: Pool, positive and negative selection
Genes scored: 17299
Analysis: DrugZ
Hit criterion: Score.1 (Z-score) < -3.0 OR Score.1 (Z-score) > 6.0
Study: Olivieri M (2020), PMID 32649862

Hits (18):
- ATP8B1 (ATPase phospholipid transporting 8B1): Z-score -4.7
- AIP (AHR interacting HSP90 co-chaperone): Z-score -3.93
- SMAD4 (SMAD family member 4): Z-score -3.54
- STAG2 (STAG2 cohesin complex component): Z-score -3.43
- PAN2 (poly(A) specific ribonuclease subunit PAN2): Z-score -3.3
- KEAP1 (kelch like ECH associated protein 1): Z-score -3.29
- HMGCS1 (3-hydroxy-3-methylglutaryl-CoA synthase 1): Z-score -3.26
- OTUD5 (OTU deubiquitinase 5): Z-score -3.26
- ESCO1 (establishment of sister chromatid cohesion N-acetyltransferase 1): Z-score -3.18
- CDC5L (cell division cycle 5 like): Z-score -3.16
- TSC1 (TSC complex subunit 1): Z-score -3.16
- HMGCR (3-hydroxy-3-methylglutaryl-CoA reductase): Z-score -3.14
- CBFB (core-binding factor subunit beta): Z-score -3.08
- SPRY2 (sprouty RTK signaling antagonist 2): Z-score -3.02
- DKC1 (dyskerin pseudouridine synthase 1): Z-score 6.01
- WDR55 (WD repeat domain 55): Z-score 6.67
- ISG20L2 (interferon stimulated exonuclease gene 20 like 2): Z-score 6.94
- RCL1 (RNA terminal phosphate cyclase like 1): Z-score 6.99
